Gene list: ZFHX4
Species: Homo sapiens
Database: Enrichr library LINCS L1000 CRISPR KO Consensus Sigs
Set type: genes differentially expressed after knockdown, knockout, mutation or overexpression of the named gene
Resource: https://maayanlab.cloud/sigcom-lincs/#/Download

Up-regulated or higher (245):
TRPV6, SUCLG2, AP1S2, ABHD17A, REEP1, APOBEC3B, KCND3, KRT6A, PTMS, GGA1, RPRD1A, TDO2, ALDH3A2, SHROOM2, GSTT2, SCAMP1, SYCP2, PRMT1, ABHD2, ANXA6, NRIP3, PSMD10, NPY, CASC3, VEGFA,
LILRA4, GAD1, MMP14, KCNN2, SERPINF1, APOC2, AKAP9, GSTA4, DSTN, MPPED2, GNAS, COPS4, NAMPT, SLC39A6, FXYD6, SLC25A11, MAPK1, CST3, FADS2, LMO4, STXBP3, DAZAP2, NUDT11, MAGEA10, A2M,
NFATC3, EZH2, PLD3, GLS2, NDP, AHNAK2, CD59, GABBR1, EYA2, PLOD2, MRPS16, CTNNA1, HPGD, SCP2, PGAM1, SERPINB3, S100A2, HOXB2, NEK7, SOHLH2, TMED7, SERPINB4, SERPIND1, RTN1, IGFBP1,
CUX2, LDB2, PITX1, POSTN, DSP, SLC27A5, CRY1, S100A7, ACTL6A, RAMP1, NDRG2, PRDX4, TNNC1, RGS4, SLC6A1, EXPH5, GCLC, SERPINA1, NUPR1, PCGF2, SYNGR3, LY6H, BAG2, ATXN1, DIO2,
GLUL, SHTN1, ADK, MMP11, IRF8, LGALS1, HOXB3, FMOD, GJA1, REV3L, TTN, DPH5, ENO2, GNB2, HAMP, MAGEA12, CXCL13, GZMB, DEK, BEX1, CLIC1, SETMAR, RHOA, PTTG1, ELOVL5,
GABRP, RNF130, PFN2, NPEPL1, FUT9, EFNB3, NRGN, CD164, TOM1L1, EDEM3, SCN3A, CD83, RPL29, YBX3, TMEM14A, DICER1, TSPAN6, CD14, MREG, TAF15, KLHDC3, S100A14, TAGLN2, SERP1, ZNF277,
COLEC12, PLCB1, MLPH, LMAN1, ARL6IP5, CCNB1IP1, GLO1, CHP1, CTNND1, HLF, F12, TMED9, FXYD3, PCP4, CCR1, CTSH, NCKAP1, RAB25, SERPINB2, IL2RB, RGS10, PTGER3, DLC1, ENC1, CKB,
TNNT1, ANKRD46, POLE2, NMD3, CYP1A1, HOPX, PGC, PRELID3B, RAB17, GNG10, WIF1, GRIA2, ZIC1, GUCY1B1, HAUS4, VASP, RFK, RNF167, KRT10, CAMK2N1, MEIS1, SEMA4A, SIAH2, ATP2B4, CD9,
FGL1, CHI3L2, SRSF1, RBFOX2, DLG1, UQCRC2, HSD17B6, TIMM22, ATP2A2, BCHE, NAGA, PEG3, BASP1, MYL10, S100A10, PRP4K, CA11, TENM1, GTF2A2, TSPYL4, RPL10A, RAD23B, FAM3C, ELOVL2, SLC25A6,
PLS3, UBL3, UBA3, TMEM158, EMP1, SLC2A3, MYBPC1, TUBB, TMEM45A, FAM216A, APOA2, ACTA1, CGREF1, SDC2, ESRP2, PCLAF, SPTSSA, RPS5, FOXD1, GAPDH

Down-regulated or lower (248):
SLC26A3, ZHX2, QPRT, RRAGD, TATDN2, LY75, LGALS4, NTRK2, TMEM140, IGF1, AKR1C3, MALL, WDR43, CHST15, CASP2, TCN1, SLC16A4, TPK1, KLHL21, HOXD1, NFATC1, BHLHE41, SYNPO, IL15, CD40,
MT1X, FUT8, ALOX5, CA2, RPS6KA2, PRG2, ATP8B1, SCGB1D2, HEPH, FEZ1, ALDOB, PLXNC1, MYB, CNOT4, DPEP1, CYBB, ADO, PXDN, CHST3, XPNPEP1, PIM2, MCAM, COMP, CFH, CLC,
SORL1, DPP8, DPYSL3, PUF60, SFRP4, MMP3, RAB29, SLC12A2, TNFRSF25, CRISPLD2, MT1G, MAP7, ANXA13, CXCL12, GALNT6, IL1R1, ZFP36L2, RRAGC, XK, CRISP3, CDCP1, FBLN5, MT1M, ZNF586, IL7R,
TPD52, SPINT2, IFI6, NLRP2, SIRPA, SLC39A8, YTHDF1, PLAAT3, FST, GSTP1, JCHAIN, MFAP5, ADIRF, FAM171A1, EFNB2, CYTIP, IFI27, CFD, PDZK1IP1, OSBPL10, EIF5B, MYRF, DACH1, CXCL5, HBB,
ADCY9, CXCL14, SLC30A1, ZDHHC6, MT1F, UGT2B28, RASSF2, ANO10, BRD4, MGAM, PPP1R16B, AEBP1, BICC1, LXN, CLIC5, CEACAM5, HNRNPU, HAUS2, EIF5A, IFIT3, GREM1, RSAD2, SULT1C2, FRZB, COL10A1,
CXCL6, SPINK1, KRT20, SEL1L3, CASP10, LSM5, G0S2, TFF1, ABLIM1, HIP1, ELANE, KCNJ16, ZNF160, MX1, INAVA, C7, SERPINE2, RCN1, GAB2, CHEK2, AHDC1, DEPTOR, JAM3, S100A6, LAMC2,
ADAMTS1, PDZD8, BMP2, CSGALNACT1, NFIB, GPRC5B, AQP3, RBPMS, VCAM1, TNFRSF17, AUTS2, EPX, COL14A1, FABP4, AOC1, PFKFB3, TFPI2, STT3A, BBOX1, CTBP2, SEMA3C, BAZ2B, ACE2, DEFA4, MPO,
PLAU, SCGB2A2, NDNF, RASA4, CYBA, TSPAN8, IFI44, TPSAB1, GGT1, GAS6, RAPGEF5, ARNT2, FABP1, F2RL1, ATP2A3, MT1H, ALCAM, CRYAB, LTBP2, GPX2, NID2, PIP, PPARG, HOXC6, SLCO3A1,
PTHLH, EIF3A, MAP4K4, PELI1, IFITM1, RBM47, ELN, ADD3, PCSK5, MET, AQP1, BIN1, CARMIL1, GNG11, GATAD2A, MMP2, CDH17, ACKR3, SH3TC1, CEACAM6, SLC17A3, RARRES1, ANKRD11, TUBA4A, DAPP1,
ZNF423, GPX7, INSR, IL16, ITGA6, CTSS, MUC2, CRK, ASS1, MYH11, MATN2, CPA3, PAK1, ZNF721, ITGBL1, PIP4K2C, CXCL1, KCNJ15, CORO2A, PRTN3, HSPA1A, SEMA6A, OLFM4
